# Tetraethylenepentamine

Organism: Homo sapiens
Source: Enrichr library LINCS L1000 Chem Pert Consensus Sigs
Set type: genes differentially expressed after treatment with a drug or compound
Resource: https://maayanlab.cloud/sigcom-lincs/#/Download

Up-regulated or higher (247):
ACAT1, ACAT2, ACBD3, ACTA2, ACTG2, ADAMDEC1, ADAMTS5, ADGRF5, ADGRG2, ADGRL4, ADORA2B, AGTR1, AK1, ALDH1A1, ALDH3A1, ANG, ANGPT2, ANOS1, ANXA3, AOPEP, APH1A, ATP2C2, AZGP1, BAD, BEX3,
BPIFA1, C1QA, CALHM2, CCN2, CCT2, CD93, CDC25B, CDH11, CDH5, CDKN2C, CEACAM1, CEACAM5, CEACAM6, CEMIP2, CES1, CHI3L1, CHPT1, CHST1, CKLF, CLEC2B, CNIH3, CNN3, COG7, COL3A1, COL6A3,
COLEC12, COX7A1, CP, CPQ, CPT1A, CRABP1, CRABP2, CREB3L1, CRK, CSF2RB, CSTA, CTNND1, CTSK, CTSZ, CYBRD1, CYP4B1, CYTL1, DDX3Y, DHCR24, DKK1, DLG5, DNAJB6, DOK5, DPYSL2, EFNB2,
EHF, EIF1AY, EN1, EPB41L4B, EPHB4, ERG, ESM1, FABP4, FABP5, FAM114A1, FAR2, FCGBP, FIS1, FLT1, FMOD, FRZB, FXYD3, FXYD6, G3BP1, GABRP, GALC, GALNT6, GAS1, GHR, GIMAP4,
GIMAP6, GLTP, GPX7, GREM1, HBEGF, HSPD1, IFRD2, IGFBP4, IL17RB, IMPACT, INHBB, IQGAP2, ITGAM, KCNJ2, KCTD12, KDM5D, KIT, KLHDC2, KRT14, KRT5, LAPTM5, LDB2, LPAR1, LTBP2, LXN,
LYZ, MAB21L1, MAB21L2, MAF, MDK, MECOM, MFNG, MGP, MLF1, MLPH, MMP12, MMP9, MMRN1, MSMB, MTUS1, MUC5AC, MXRA7, MYBPC1, NEBL, NETO2, NFATC3, NFIB, NKX3-1, NOVA1, NRIP3,
NRP1, NTRK2, NUPR1, NUTF2, OAT, OGFOD1, OLFML2B, PALMD, PAPSS2, PDE4B, PDGFRL, PDZD2, PEG3, PENK, PER2, PGF, PIP, PKIA, PLA2G7, PMP22, POLR2I, POPDC3, POSTN, PRELP, PROS1,
PRR16, PRSS12, PRSS3, PRUNE2, PTGES, PTGIS, PTPRN2, PUS7, QDPR, QKI, RAPGEF5, RARRES1, RASSF2, RELN, REXO2, RGCC, RNASE1, RNASE6, RPS4Y1, RYR1, S100A2, SERPINB3, SERPINB5, SFRP4, SH3BP4,
SIM2, SIX1, SLC12A2, SLC6A14, SLC7A11, SLURP1, SMCO4, SOX11, SOX9, SPAG16, SPARCL1, SPATA20, SPATS2L, SPINT2, SQLE, SRGN, SSPN, STATH, STEAP1, STOML2, STT3A, SYNM, TACC1, THAP11, THBS1,
TLR4, TM4SF1, TM6SF1, TMC5, TMEM204, TMEM258, TMSB15A, TOPBP1, TRAPPC6A, TSPAN8, TSPYL5, TWIST1, UNC13B, USP9Y, VWF, WASHC5, WFDC2, WLS, WSB2, ZFHX4, ZFPM2, ZW10

Down-regulated or lower (241):
LUC7L3, DHRS2, TFPI2, HACD1, IL32, AGT, ADA, GLDC, CKB, RADX, TPD52L1, ADM, VCAN, KANK1, PEG10, ANKRD28, RBPMS, GPATCH8, UBQLN2, HDAC9, PERP, TRIM37, GRIA2, MST1, MAL,
HNRNPA3, CAMK2N1, TRAPPC3, FUBP1, ABAT, COTL1, TMEM158, RBM34, GTPBP2, NDFIP1, CBR4, TM4SF4, CDC50A, APOB, SERPINB2, SETD5, SLC7A5, TAX1BP1, AKR1C2, HMG20B, CITED2, C3, HOMER3, IGF2BP3, PAX5,
ELANE, CCR7, FAM3C, DFFA, PIM2, USP6NL, AKR1C1, EPB41L2, LEF1, AREG, TMEM131, TSPAN7, RTN4, PLOD2, MAGEA1, RCBTB1, CLIC3, TXNDC9, MSRB1, OGA, EGR1, ATP2B1, GABBR1, AMMECR1, LDHB,
IGSF3, DCT, UBA1, CD2AP, PLIN2, PRAME, TMEM106B, PPBP, CD74, TNIP1, CLC, STK26, LEPROT, NUP85, MZB1, ICAM1, RHOB, SPON1, DNAJA3, ALB, AKAP7, SNRNP70, LIPT1, BTG2, VAMP1,
GPRASP1, ALOX5, TWF1, CGA, TNC, GBP2, AIM2, POU2AF1, ZC3H13, SALL1, MICB, P3H2, BST2, CPS1, BSG, COL4A5, MICU2, PFKFB3, CHST2, IL6ST, TUBB2A, EIF5B, ALAS2, PRG2, SUN1,
ROBO1, MUC1, QPCT, GYPC, GALNT7, GRWD1, COL4A6, ZDHHC6, HUWE1, UXS1, TKT, SPINK1, REV1, HS2ST1, BBX, TLE4, RNF128, HOXB2, TATDN2, MS4A3, SHROOM2, APOL1, KDM6A, FRY, HBZ,
STX7, FNDC3B, SERPINA1, MFSD12, NELL2, NFE2, STUB1, ENAH, GRB14, CALM3, CLDN1, PACSIN2, CA2, GPM6B, ESR1, SLC30A1, AHSG, LAMB1, CCDC47, ECM1, STAM, MAPK8IP3, MXI1, ID4, AHSP,
HOXB7, ARHGEF18, WASHC4, ITGA3, MITF, LGALS3BP, LYST, MAP7, ADCY9, HBD, ZNF91, HELLS, KIAA0753, PRP4K, AGRN, PSAT1, ST18, WNT5A, MFAP3L, SLC4A1, SERPINE2, ZBTB18, CTSV, FGFR3, TF,
SLC38A1, ETV1, RAD23B, ZFP36L1, CCNG2, S100A12, APOA2, PADI3, HNRNPH3, SMC1A, RHOBTB3, NR3C1, CTNNA1, HOXB6, LGALS3, GOLGA8A, PDGFC, FZD5, COBLL1, HIP1R, EIF1AX, NPTX1, WSB1, CD55, RSRP1,
ZFYVE16, WBP2, DUSP5, CPM, JARID2, AFP, SLC3A1, AKR1C3, ALDH8A1, RNH1, MKI67, CDC34, NAT1, IL7R, BLNK, CDKN1A
